# LJP006 HME1 24H-linifanib-10

Organism: Homo sapiens
Source: Enrichr library LINCS L1000 Chem Pert
Set type: genes differentially expressed after treatment with a drug or compound
Resource: https://clue.io/

Up-regulated or higher (156):
A2M, ABCG2, ACKR3, ADA2, ADAMDEC1, ADD3, ADH1B, AKR1C3, ALDH2, ALDH5A1, AMBP, AMFR, ANO1, AOC1, ATF3, BBLN, BLNK, BSG, CADM1, CCL20, CD24, CD302, CD48, CD84, CERS6,
CFD, CLDN3, CLEC7A, CLU, COL3A1, CPE, CREB1, CREG1, CST3, CTSV, CXADR, CXCL2, CXCL8, CYB561, CYBB, EGR1, EIF5A, ENO2, EPHB2, EPHX1, ESR1, EXPH5, F12, FABP1, FBLN1,
FGL2, FOS, FOSB, GADD45A, GAP43, GC, GCLC, GGH, GPM6A, GPNMB, GRN, GUCY1A1, GUK1, H1-2, HDAC9, HLA-DQA1, HSPB6, ID1, ID2, ID3, IDH2, IER3, IFI44L, IFI6, IFITM1,
IGFBP3, IL17RB, ISG15, ITM2A, KCNAB2, KCNMA1, KLF10, LCN2, LEF1, LGALS3, LGR5, LRRC17, LTBP1, MAN2B1, ME1, MEF2C, MEIS1, MFAP5, MMP1, MMP9, MXI1, NFIL3, NGRN, NR4A2, NTS,
OLFM4, ORM1, OVGP1, PAK1, PCBP2, PCP4, PIGT, PLAGL1, PLBD1, PRKAR2B, PTCH1, PTPRD, PTPRO, RAMP1, RASGRP1, RBP1, REL, RGS5, RIOK3, RNASET2, RPIA, RTN3, S100A4, SCG2, SCG5,
SCGB2A1, SEL1L3, SELENOP, SEPTIN6, SERPINA3, SERPINA5, SERPINE2, SERPINF1, SFN, SFRP4, SLC1A4, SLC26A2, SLC27A2, SOX17, SOX4, STMN2, TAGLN, TMOD1, TNFSF10, TRBC1, TRD, TRDV3, TSPAN7, TTC3, VNN1,
VTCN1, WT1, XIST, ZFPM2, ZNF423, ZNF91

Down-regulated or lower (70):
TNS3 NNMT FOSL1 TBL1X HOXC6 RAD51C GLOD4 STIP1 TACC2 ELAVL1 MKI67 SUV39H1 UPP1 HPGD TIMM17B MRPL15 TRAPPC3 FHL2 TIPARP GALE ACACA BAG3 ATMIN NUP62 VCP
ZBTB16 IL1B KRT15 DKK1 LOXL2 PCNA LDLR GRWD1 DNAJB1 AGTR1 PDGFA ADGRG6 NMI MKNK2 SYNCRIP RRM2 PTGES CDC20 PPP3CA PUF60 XBP1 EAPP PLK1 TRIM29 MYO10
CCNA2 HSPA8 DDIT4 AUTS2 TRAM2 NPY1R MELK RPS11 IFI16 PTX3 KRT7 PNP GABRP UAP1 UMPS TXLNA ZNF512B TFAP2C RIN2 TCN1
